Set: AE-14-NN26_0.1uM
Species: Homo sapiens
Database: Harmonizome dataset NIBR DRUG-seq U2OS MoA Box Gene Expression Profiles
Description: Dose=0.1uM, Irinotecan, DNA Topoisomerase I Inhibitors targeting TOP1 (Novartis, 60838)
Link: https://pubchem.ncbi.nlm.nih.gov/compound/60838
Set type: drug perturbation
Association: gene-drug perturbation associations by differential expression of gene following drug perturbation
Measurement: gene expression by RNA-seq

Increased expression (1):
- ARHGEF39 (Rho guanine nucleotide exchange factor 39)

Decreased expression (2):
- DHRS2 (dehydrogenase/reductase 2)
- MAGED4 (MAGE family member D4)
